Silenced gene: ERVV-2
Species: Homo sapiens
Database: CM4AI KOLF21J CRISPRi Gene Perturbation Atlas, Harmonizome

Up-regulated genes (232):
B3GNT3, BPHL, ZNG1F, SMIM10, ANKRD22, SV2C, MYH7B, PLK5, ARHGDIG, TKTL1, KIF4B, TPPP3, PROC, VSTM2A, VSTM1, FDXACB1, C22orf31, ENTPD2, GPX5, TSNAXIP1, GCGR, ADGRE3, GABBR1, FNDC1, CD8A,
POU6F2, TMEM236, ACRBP, MYL7, RTL8C, TMEM176A, SPATS1, TMIGD2, MAN1C1, FAM86B2, HPGDS, TBL1XR1, SPMAP1, PRSS55, TMEM229B, ATP1A4, PSTPIP1, HAVCR1, SLC4A9, PTPN7, DIPK2B, PRR22, MS4A15, PNLDC1, PCP4L1,
C3orf18, SRGAP2B, LOXL4, GATA1, AIRE, SQSTM1, CATSPER3, PMP2, SLC34A2, MIA, ACRV1, SNPH, PROB1, LRRC61, SMIM43, KIAA1210, PRRT1, GGCX, NPM2, NIBAN3, BHLHA15, CYP2D6, CIST1, SLC52A1, FUT3,
CYP2A6, HAS1, TNMD, FAM229A, DCAF4L1, PCDHAC1, GYPE, LPAR5, HK2, CCDC92, PAK5, IZUMO1, CNTN5, ZNF816, PATE1, CACNA1A, VCX3B, ZNF677, MCCD1, MUC5AC, CEL, WFDC10A, ZSWIM8, OR6J1, OPN1SW,
NFIX, CRYBB3, AGXT2, TMEM82, ZAR1, GOT1, CFAP61, ATP4B, MDGA1, PTK6, PLEK2, CELF3, DGCR6, CD38, MED10, OR1C1, SNTN, DAO, TNFAIP1, IFT81, ADGRF4, DHRS9, TEX101, NWD2, SMIM22,
EBF4, PBX3, RAB27B, TPX2, TRPC7, MS4A13, NCOA1, ATP13A4, ST18, AP1B1, SLC5A4, FRMPD2, IGFL2, XPNPEP2, CYP27B1, TSPAN8, CHRNA6, PARM1, ZBED6, TMEM26, EXT1, LRRC70, CEP19, ARHGAP15, MRLN,
GLUD2, F2RL2, ZAN, HSD3B1, AHR, EDN3, GNA15, TLR3, TIMP1, QSOX1, CYP3A4, CHRNG, PDILT, ACOT1, HSPB6, KCNH7, ABCB1, TCAP, EGLN1, IRGM, GABRR2, PRB2, METTL26, C1R, RNF17,
ANKRD55, FGD2, H4C12, GSTM2, PPP2R5B, FYB2, SLC28A1, ALX3, ITGAM, C1QTNF2, C22orf42, NME5, AGAP2, ADAMTSL5, PCDHB4, OR52A5, WDR70, PTPRQ, ZNF613, BOP1, LIF, ADCY4, UPK3A, SPACDR, RAB3IL1,
GNAT3, GNL2, IFITM10, SCN8A, BCAS1, RIN1, F13B, LMNTD2, IFNE, HRH1, MMP24OS, PADI6, LYL1, OR56A1, OR13A1, NTRK2, COL16A1, SECISBP2, DNAAF8, CD177, ARHGAP30, MBNL1, NIBAN2, PRDM1, SPMIP3,
SNCA, ASXL1, MGST3, FOXN4, ANKRD37, CLEC5A, KCND1
